Gene list: Activation-Induced Assembly Centered U2Af2 GSE62920 1
Species: Homo sapiens
Database: Enrichr library RNAseq Automatic GEO Signatures Human
Study: GSE62920
Set type: genes differentially expressed between conditions of a GEO RNA-seq study

Up-regulated or higher (250):
ABCA7, ABCD2, ABTB1, AC213203.1, ACE, ADA2, ADGRE1, AGO4, AHNAK, AKTIP, ANXA1, ANXA2R, APOBR, APOL3, AQP3, ARHGAP4, ARHGAP45, ARHGEF18, ATM, ATOSA, ATP13A1, ATP6V0D1, ATP8B2, B3GALT2, B3GALT4,
BCL9L, BIN2, BTN3A1, BTN3A2, C11orf21, C16orf54, CALCOCO1, CAMK2G, CAMK4, CARD16, CARD6, CASP1, CASP4, CCDC69, CCR6, CD3G, CD52, CD84, CD96, CDC25B, CDC42SE1, CHMP7, CHURC1, CPT1A, CRBN,
CRTC3, CTC1, CTD-2207O23.3, CTSF, CTSS, CUBN, CYB561, CYB561D1, DDX60, DDX60L, DENND4C, DISC1, DNAJB1, DPEP2, DTX3L, DYRK2, EEIG1, EEPD1, EFR3A, EIF2AK2, ENGASE, EPB41, EPHA4, EPSTI1, ERAP2,
FAM78A, FYB1, GALT, GBP4, GBP5, GIMAP1, GIMAP6, GIMAP7, GIMAP8, GPA33, GRAP, GSAP, GVINP1, GZMA, HACD4, HAPLN3, HERC1, HERC6, HEXD, IDNK, IFI44L, IFIT5, IKBKE, IL11RA, IL12RB1,
IL17RA, IL6R, INPP5K, IRF1, ITGA6, ITM2B, JAK1, KLF2, KLF3, LAMP1, LDLRAP1, LGALS3BP, LIMD2, LIME1, LTB, MAN1A2, MAN2B2, MAP2K6, MAP4K4, MAP7D1, MDGA1, MGAT5, MICALL1, MLXIP, MRPL41,
MX1, MX2, MXD4, MYCBP2, MYO1F, NATD1, NDN, NIBAN1, NIN, NLRC3, NLRC5, NXPE3, OAS3, OSTM1, PAG1, PAQR8, PARP10, PARP12, PARP14, PARP15, PARP4, PARP8, PBXIP1, PCYOX1L, PDE3B,
PDK2, PFN1P6, PGAP6, PHF23, PI4KA, PIK3IP1, PLCB2, PLCL2, PNMA3, PNPLA7, PPP3CA, PRKACB, PTPN4, PYHIN1, RABGAP1L, RASA3, RASGRP2, RASSF3, RBL2, RCSD1, RESF1, RIGI, RIPOR2, RORA, RP11-294C11.5,
RPSAP41, RTP4, SAMD3, SAMD9L, SAMHD1, SELL, SELPLG, SESN3, SETD1B, SGSM2, SH3BP5, SHISA5, SIGIRR, SLC12A9, SLFN5, SNRK, SNX20, SNX29, SORL1, SOS1, ST6GALNAC1, ST6GALNAC6, STK38, STX16-NPEPL1, SUN2,
SYNE1, SYNE2, SYNRG, SYTL2, TADA2B, TAFA1, TC2N, TCF7, TCTA, TECPR1, TENM1, TEPSIN, TLE5, TLR1, TMEM229B, TMEM50B, TMOD2, TNFSF13B, TNRC6C, TRAM2, TRANK1, TRAPPC14, TRIB2, TRIM62, TRPV2,
TSPAN14, TSPAN32, TTC39C, TULP4, TXNIP, UBA7, USP46, VNN2, VPS13B, VPS13C, VSIG1, WDR81, WIPF1, WWP1, XAF1, YPEL3, ZBP1, ZKSCAN3, ZNF276, ZNF324B, ZNF33B, ZNF449, ZNF652, ZNF75D, ZNF823

Down-regulated or lower (250):
ABCB7, AC013461.1, ACTR1B, AGO2, AHCY, AK2, ANKLE2, ARFGEF3, ARHGAP19, ARID3B, ATAD5, ATF3, ATF4, ATP13A3, ATXN2L, AURKA, AURKB, BACH1, BCL2A1, BCL2L1, BLTP3B, BRCA1, BUB1, BUB1B, BZW1,
CALD1, CAMK1, CARS1, CBX5, CCDC6, CCNA2, CCNB1, CCNB2, CCT4, CCT8, CD68, CD69, CDC25C, CDC45, CDC6, CDCA8, CDK1, CENPH, CEP57, CHCHD2, CHEK1, CIAO2B, CISH, CIT, CLDN1,
CMAHP, CORO1C, CRIM1, CSRNP1, CTNNAL1, CUL7, DACT3, DIMT1, DIXDC1, DLGAP5, DTL, DUSP2, DUSP4, DUSP5, EED, EGR3, EIF4EBP1, EIF4H, ELK1, ELL2, EME1, ENOPH1, EPRS1, ETFB, ETV4,
FANCI, FIGNL1, FOSL1, FOSL2, FRMD4B, GALE, GALNT18, GARS1, GINS4, GK, GLA, GSTO1, HEMK1, HJURP, HK1, HMGB1P17, HMMR, HPCAL1, HSP90AB1, HSPD1, HUWE1, ICAM1, IER3, IFFO2, IL1RN,
IL21, IL2RA, IL2RB, IMPDH2, INSRR, IPO5, IQGAP3, IRF4, KCNC4, KCNN4, KIF14, KIF20A, KIF2A, KIF2C, KNTC1, KRR1, LAG3, LAYN, LIMA1, LMAN1, LONP1, LRPPRC, LRRFIP1, MAD2L1, MAOA,
MAP2K1, MAP3K14, MAPKAPK3, MCM10, MCM2, MCM4, MCM6, MCM8, MDH1, MORF4L2, MRPL37, MRPS26, MTHFD2, MYH10, MYO1B, MYOF, MZT1, NAB2, NAMPT, NCAPD2, NCAPG, NCAPH, NDC80, NDFIP2, NDUFV2,
NEK2, NEK6, NEMP1, NFIL3, NFKBIA, NFKBID, NPM1, NPM3, NR4A1, NR4A3, NSD2, PACSIN3, PAICS, PARVB, PAXBP1, PIK3AP1, PIM3, PLEKHA7, PLTP, POFUT1, POLD1, POLQ, PPA1, PPIL3, PPME1,
PRC1, PRIM1, PRR11, PSAT1, PSMA6, PTGIR, PTGIS, PTPN6, PYCR1, RAB11FIP1, RAB13, RAD21, RAD23A, RAD51AP1, RASAL1, RASGRP4, REL, RFC1, RFC2, RFC3, RNF19A, RRM2, RYBP, SCD, SEMA4A,
SFI1, SFXN1, SHMT2, SIAH2, SINHCAF, SLC1A5, SLC7A1, SLC7A5, SLC9A7, SMTN, SNRPB, SNX9, SPAG1, SPAG4, SPAG5, SPRY1, SQOR, STAMBP, STARD4, STAT5A, STRIP2, SYTL3, TARS1, TCF19, TDP1,
TFG, TK1, TMEM273, TMPRSS3, TMPRSS6, TNFRSF4, TNFRSF9, TOP2A, TPX2, TRAP1, TRIP10, TSKU, TTK, UBE2C, UPRT, UQCRC1, VDAC1, VDAC2, VSIG10L, WDHD1, ZBED2, ZBTB32, ZC3H12C, ZNF212, ZNF282
